Organism: Homo sapiens
Source: Harmonizome dataset Tahoe Therapeutics Tahoe 100M Perturbation Atlas
Set type: drug perturbation
Association: gene-drug perturbation associations by differential expression of gene following drug perturbation
Measurement: gene expression by RNA-seq

Increased expression (49):
- RUNX1 (RUNX family transcription factor 1)
- ABTB2 (ankyrin repeat and BTB domain containing 2)
- STK24 (serine/threonine kinase 24)
- SND1 (staphylococcal nuclease and tudor domain containing 1)
- SPATS2L (spermatogenesis associated serine rich 2 like)
- NDRG1 (N-myc downstream regulated 1)
- LMO7 (LIM domain 7)
- UBR5 (ubiquitin protein ligase E3 component n-recognin 5)
- NAMPT (nicotinamide phosphoribosyltransferase)
- HELZ (helicase with zinc finger)
- SAMD4A (sterile alpha motif domain containing 4A)
- DDX1 (DEAD-box helicase 1)
- TRIO (trio Rho guanine nucleotide exchange factor)
- FTH1 (ferritin heavy chain 1)
- AKAP12 (A-kinase anchoring protein 12)
- RAP1B (RAP1B, member of RAS oncogene family)
- SMAD3 (SMAD family member 3)
- MYOF (myoferlin)
- PRELID2 (PRELI domain containing 2)
- INHBA (inhibin subunit beta A)
- VPS13C (vacuolar protein sorting 13 homolog C)
- LRRFIP1 (LRR binding FLII interacting protein 1)
- DPP10 (dipeptidyl peptidase like 10)
- MAML3 (mastermind like transcriptional coactivator 3)
- EXT1 (exostosin glycosyltransferase 1)
- DST (dystonin)
- UBE2E2 (ubiquitin conjugating enzyme E2 E2)
- SPTBN1 (spectrin beta, non-erythrocytic 1)
- MMAB (metabolism of cobalamin associated B)
- ZFR (zinc finger RNA binding protein)
- TJP1 (tight junction protein 1)
- NEK7 (NIMA related kinase 7)
- WSB1 (WD repeat and SOCS box containing 1)
- HSPA5 (heat shock protein family A (Hsp70) member 5)
- OGA (O-GlcNAcase)
- PGK1 (phosphoglycerate kinase 1)
- GOLGA4 (golgin A4)
- RPS6 (ribosomal protein S6)
- RPL35A (ribosomal protein L35a)
- CD44 (CD44 molecule (IN blood group))
- P4HB (prolyl 4-hydroxylase subunit beta)
- LIMS1 (LIM zinc finger domain containing 1)
- ENO1 (enolase 1)
- RPS12 (ribosomal protein S12)
- RBM39 (RNA binding motif protein 39)
- DLG1 (discs large MAGUK scaffold protein 1)
- FNDC3B (fibronectin type III domain containing 3B)
- NAP1L1 (nucleosome assembly protein 1 like 1)
- CDH13 (cadherin 13)

Decreased expression (35):
- GAPDH (glyceraldehyde-3-phosphate dehydrogenase)
- CD55 (CD55 molecule (Cromer blood group))
- VIM (vimentin)
- FN1 (fibronectin 1)
- TPT1 (tumor protein, translationally-controlled 1)
- EGFR (epidermal growth factor receptor)
- GBE1 (1,4-alpha-glucan branching enzyme 1)
- HSP90AA1 (heat shock protein 90 alpha family class A member 1)
- ERO1A (endoplasmic reticulum oxidoreductase 1 alpha)
- EFNA5 (ephrin A5)
- IGF2 (insulin like growth factor 2)
- ZNF292 (zinc finger protein 292)
- ROBO2 (roundabout guidance receptor 2)
- PDE4D (phosphodiesterase 4D)
- NALF1 (NALCN channel auxiliary factor 1)
- PTMA (prothymosin alpha)
- ANKRD12 (ankyrin repeat domain 12)
- GNPDA1 (glucosamine-6-phosphate deaminase 1)
- ASPH (aspartate beta-hydroxylase)
- PRKCA (protein kinase C alpha)
- HDLBP (high density lipoprotein binding protein)
- PABPC1 (poly(A) binding protein cytoplasmic 1)
- HSP90B1 (heat shock protein 90 beta family member 1)
- MT2A (metallothionein 2A)
- PSD3 (pleckstrin and Sec7 domain containing 3)
- PITPNC1 (phosphatidylinositol transfer protein cytoplasmic 1)
- PDE3A (phosphodiesterase 3A)
- SMYD3 (SET and MYND domain containing 3)
- TMSB10 (thymosin beta 10)
- CANX (calnexin)
- RABGEF1 (RAB guanine nucleotide exchange factor 1)
- DSCAM (DS cell adhesion molecule)
- MACF1 (microtubule actin crosslinking factor 1)
- PRRC2C (proline rich coiled-coil 2C)
- HSP90AB1 (heat shock protein 90 alpha family class B member 1)

Set: Penfluridol_NCI-H596
Penfluridol perturbation in NCI-H596 cell line (Tahoe Therapeutics)
